Organism: Mus musculus
Source: Enrichr library RNA-Seq Disease Gene and Drug Signatures from GEO
Set type: genes differentially expressed between conditions of a GEO RNA-seq study
Resource: http://www.ncbi.nlm.nih.gov/geo/

Up-regulated or higher (498):
Slc2a2, Enpp3, Rpl41, Fam3d, Ociad2, Srsf2, Reg3b, Nampt, Tmprss2, Ywhah, Calm1, Aldob, Ctsd, Mfge8, Adh6a, Igkv6-20, Eif6, Gale, Atp5mc3, Fdft1, Errfi1, Cox6a1, Msmo1, Ca9, Akr1c13,
Alpk1, Lgals3, Mal2, B3gnt7, Irf1, Gsdmc3, Cda, Sycn, Got1, Pitpna, Hkdc1, Gprc5a, Max, Muc17, Muc3a, Clic1, BC005537, Uqcrc1, Bhlhe40, Cela1, H2-T23, Tm4sf4, Ighv1-77, Prdx6, Plac8, Cd79b,
Ighg1, Lypd8l, Atp5f1d, Dlst, Efhd2, Cystm1, Coro1b, Elf3, Tax1bp1, Prdm16, Amy2a4, Sack1e, Cyb561, Aldh4a1, Wdfy1, Acot11, Slc5a1, Chp2, Fam107b, Cyc1, Apobec3, Rplp2, Tkfc, Vdac1, Gcnt3,
Atp5pd, Dbi, Ppp1r1b, Stat3, Hagh, Cpa1, Itgb4, Sprr2a3, Casp7, Gm12918, Clec2e, Cdk18, Aldoa, Cep85, Phospho1, Mxd1, Chmp4b, Slc67a1, Ndufs2, Hspa5, Pgk1, Cdh17, GM15662, Muc2, Pgd,
mt-Nd1, Lyz2, Ggt1, Por, Klf6, Atp5mf, Atp5po, Defa22, Cdk11b, Atp5f1b, Rac2, Slc26a6, Prr13, Gm10053, Dgat2, Ighg2b, Myo1a, Ywhaz, Pebp1, Reg3g, Rpl23, Acsf2, Ctrb1, Anxa7, Slc16a1,
H2-K1, Azin1, Atf4, Srxn1, Pdhb, Slc40a1, Slc25a1, Amy2a3, Plxnb2, Rnase1, Tff3, Cox6b1, Pkm, Golm1, Igkv3-4, Emp1, Bco2, Amy2a5, Rasgef1b, D5Ertd579e, Ucp2, Frk, Ptpn18, Nudt5, H2-Q2,
Bak1, Ndufv2, Slc4a7, Gda, Fam234a, Tnfrsf21, Casp3, Abcf1, Ndufb10, Slc6a19, Cd55, Zdhhc3, Sqle, Cyp3a13, mt-Co3, Rps6-ps4, Amy2a2, Zfp36, Slc31a1, Abhd2, Cpa2, Mpi, Cd79a, Klk1, H2-D1,
Spint2, Krt20, Slc30a10, Fth1, Ifi27l2b, 2200002D01Rik, Atp5f1a, Cycs, Rpsa, Ugt1a6a, Tpm3, Cpb1, Fuca1, Cd19, Uqcrh, Echs1, Smpdl3a, Acot7, Actr2, Lpgat1, Cldn15, Sdha, Gpi1, Apol10a, Dstn,
Pax5, Mbl2, Smim24, Abhd17a, Atp5mc1, Pla2g4c, H2-Eb1, Gclc, Chst4, Retnlb, Gpt, Atp5mg, Ang4, H2-Ob, Sdhd, Ckb, Mrpl12, Slc28a2, Uqcrb, Rps26, Ca4, Tfip11, Uqcrfs1, Tuba4a, Tmem181a,
Psme2, Gm28438, Clu, Coxfa4l3, Gnb1, Ptk6, Atp5mj, Ighv1-74, Esrra, Cela2a, Rps7, Slc16a9, Trp53inp2, Slc46a1, Oxct1, Cel, Atp1a1, Ighm, Cd38, Ugdh, Chchd10, Fcgbp, Gsr, Aco2, Prss32,
Hyou1, Eno1, Ncoa4, Slc35h1, Ckmt1, Cldn2, Ceacam1, Ciita, Tubb4b, Cox6c, Guk1, Eif4a1, Papss2, Sfn, Hsd17b7, Pmp22, Akr1c12, mt-Atp6, Ada, Serpinb6a, Rnf186, Serpinb1a, Cfl1, Aldh1l1, Mtrnr2l7,
Dgat1, Pcyt2, Tuba1c, Actg2, B2m, Ldlr, Vdac2, Gstp1, Cyp1a1, H2-Aa, Mapk13, Cers2, Acadl, Mdh2, Tm4sf20, Plcg2, Defa20, Krt8, Cela3b, Duox2, Spink4, B3galt5, Tars1, Slc6a8, Slc25a39,
H2-DMb1, Bnip5, Pnliprp1, Spib, Lss, Glod5, Alpi, Ctrl, Atp1b1, Smpd3, Capg, Psma7, Gm12671, Ap2m1, Bag1, Abhd3, Slc16a5, Cdc42se2, Ubc, Hbegf, H2-DMa, Fos, Slc11a2, Scd2, Sephs2,
Pcsk9, Lrp10, Ceacam18, Akp3, Gapdh, Gsdmc2, Slc35d1, Slc2a5, Psmd3, Ahcyl1, Gpd2, Sri, Dbnl, Reg1, Ppard, Ms4a1, Prss3b, Rpl13a, Ndufv1, Ldha, Rnasel, Pnlip, Sdhb, Insig1, Ush1c,
Actg1, Prelid3b, Cmas, Gm8730, Des, Krt18, Hmgcs1, Slc16a3, Sec23b, Cybrd1, Gm29216, Manf, Try5, Rps12-ps3, Mfsd2a, Aqp7, Dgkd, Slc27a2, Txnrd1, Epcam, Gpd1, Galnt6, Gsdmc4, Psme1, Myo18a,
Cldn4, Idi1, Pgam1, Slc13a1, Psmb10, Cap1, Prss2, Letm1, Cdhr2, Tbx3, Gss, Cox7c, Trak1, Idh1, Mvp, Egln3, Gm10359, Pfn1, Bsg, Bpnt1, Pfkfb4, Actb, Cox4i1, Agpat2, Dgka,
Mdh1, Ftl1, Prap1, Cox5b, Cd74, Dlat, Elovl6, Ighv1-80, Gm9625, Atp2b1, Gsto1, Tpi1, Cs, Areg, Cox7b, Ighd, Slc25a5, Pgm1, Wdr1, Ace2, Ubb, Rrbp1, Anxa2, Dnajb11, Creb3l3,
Hmgcr, Ybx1, Psmb8, Rbm3, Mvd, Tmem54, Slc20a1, Clint1, Cyp51, Unc5cl, Fdps, Gpx2, Gstp2, Rps24, Nucleolin, Rflnb, Coro1a, Cox5a, Fam3b, Duoxa2, Capzb, Suco, Rfk, Atp5pb, Slc25a3,
Clca1, Ahcyl2, mt-Co2, Txn1, Esd, Actn4, Sprr2a2, Ly6m, Iglc3, Hspa8, Defa33, Lrrc59, Lypd8, Il18, Aacs, Oasl1, Ak2, Gm9843, St14, Prdx5, Ndufb9, Nfkbiz, Prdx1, Upp1, Me1,
B4galt1, Slc23a4, Ndufb8, Tspan8, Arhgdia, Nfe2l2, Mapk1ip1l, Gmds, Ndufa10, Dmbt1, Ctsz, Dusp6, Atp10b, Cdr2, Klf4, Npm1, Guca2b, H2-Ab1, Sult6b2, Pcx, Defa34, Cdc42

Down-regulated or lower (499):
Aco1, Rpl3, Gm27149, Tpm1, Igfbp3, Aoc1, Slc26a2, Adamdec1, Mogat2, Heatr5a, Fmo4, Chpt1, mt-Nd5, Anpep, Plbd1, Hmgb2, Faah, Sparc, Adh1, Cps1, Atp6v0a2, Lyz1, Slc25a15, Tmem45b, Cndp2,
Defa30, Itgb1, Cyp4v3, Defa42, Slc23a1, Pik3r1, Baiap2l2, Cyb5r3, Naaladl1, Ccl25, Sptssa, Dio1, Mgat4a, Mgam2-ps, Mttp, Apoa1, Fasn, Dhrs1, Nisch, Heph, Tfrc, Wnk1, Erlin1, Hjurp, Slc6a6,
P4hb, Selenoi, Aadac, Lamb1, Adgrg7, Kif1b, Ddx17, Col4a1, Ivns1abp, Cyp2c65, Cyp2d26, Chdh, Tet3, Eps8l3, Clic5, St3gal4, Aldh1a1, Purb, Slc35f5, Cyp2j6, Coxfa4, Prlr, Dag1, Csf1r, Vil1,
Tfg, Add3, Glud1, Myo7b, Lamp1, Pttg1ip, Ctdsp2, Selenop, Cyp3a11, Ccl6, Igkv10-96, Kmt2d, Defa17, Txnip, Gvin-ps3, Eef2, Hsd17b4, Maob, Mast2, Cdip1, Noct, Apoe, Reg4, Ogt, Reg3a,
Ctsb, Tmem86a, Igha, Mep1a, Treh, Copa, Igkv9-120, Oasl2, Defa38, Ddx60, Igkv6-23, Olfm4, Hadhb, Lgals2, Lrp1, Hsp90b1, Rere, Plpp3, Hpgd, Igkv5-43, Gna11, Dnase1, Acad11, Hdlbp, Cyb5b,
Adh4, Fam8a1, Mmp7, Arg2, Chmp4c, Aldh1b1, Fabp4, Eef1a1, Abcc3, Ugt2a3, Ccnd2, Dpp4, Scd1, Mt1, Tuba1b, Abcc2, Otc, Col6a1, Slc36a1, Caprin1, Cubn, Prrc2a, Col6a4, Tor1aip2, Deptor,
Txndc5, Gnpda1, Cd164, Apoa4, Ugt2b34, Slc25a36, Sparcl1, Mtch2, Ddb1, Etnk1, Lct, Gng12, Rragd, Ankrd11, Erbb3, Naip6, Hadh, Calm2, Ighv3-6, Aspa, Cobl, Igkv1-117, Tsc22d1, Nopchap1, Slc7a7,
Irf6, Itln1, Thra, Pabpc1, Cbx5, Calm3, Psap, Ctnnd1, Slc35g1, Slc38a10, Leng8, Ifit1, Nbr1, Tgoln1, Pls1, Slc27a4, Npc1l1, Lpl, Mme, B4galnt2, Tnrc18, Abat, Asah2, Mlec, Slc5a12,
Sort1, Clca4b, Gm15500, Jchain, Slc51a, Usp9x, Ephx2, Itpripl2, Eps8l2, Abcd3, Crot, Hba-a2, Cyp2c55, Ptprf, Dpyd, Vdr, Akr1b7, Fbp2, Acox1, Ighv1-12, Rdh7, Fn1, Ddx5, App, Fabp2,
Rplp0, Aldh18a1, Hsp90ab1, Eif4g2, Apoc3, Dusp11, Ighv8-8, Adipor2, Lta4h, Arl6ip1, Slc43a2, Nsd1, Btnl5-ps, Fabp1, Gal3st2, Lap3, Tm4sf5, Slc30a4, Abr, Tmbim6, Abcg5, Spink1, Nos2, Lars2, Ddc,
Atxn7l3b, Gfpt1, Cyp2e1, Fam20b, Mt2, Coro2a, Slc15a1, Agpat3, Cers6, Hsd17b6, Aldh3a2, Igsf9, Fat1, Tagln, Pccb, Slc6a20a, Rack1, Mocs2, Kif1c, Bkgd, Gstm1, Zmiz1, AY761184, Ceacam20, Naip5,
Mtmr4, Rpl4, Ces1f, Gm17131, Slc26a3, Adcy6, Defa24, Sgpl1, Me2, Ighv9-3, Nat8f4, Mki67, A1cf, Rnf213, Pepd, Rps6, Maoa, Bche, Cracd, Mov10, Xpnpep1, Rmnd5a, Igkv5-48, Apob, Gstm3,
Retsat, Ces2c, Huwe1, Man1a, Zg16, Slc7a8, Cpt1a, Ifit1bl1, Ugt2b5, Usp12, Mia2, Neo1, Pcyt1a, Anxa4, Abcg2, Tmem236, Sectm1b, Ace, Plcb3, Ganab, Mical1, Agmo, Pgrmc1, Acta2, Mlxipl,
Hnrnpa2b1, Sult1d1, Neurl3, Cyb5a, Hook1, Igkc, Cyp2c66, Btnl6, Cmtm4, Cd2ap, Tmem86b, Slc39a5, Acaa2, Aplp2, Helz2, Hbb-bs, Rad21, Vipr1, Rsrp1, Ahcy, Sec23a, Nars1, Lgals3bp, Mgst1, Pi4k2b,
Ighv1-64, Gvin1, Mylk, Muc13, Sema4g, Picalm, Slc5a11, Mep1b, Slc39a14, Hadha, Npnt, Lasp1, Abcg8, Pde3a, Hspd1, Gsn, Mgam, Itm2b, Ces2g, Cnot1, Col4a2, Dhrs4, Igkv8-24, Pank3, Med13,
Aldh1a3, Nlrp6, Ndrg1, Cltc, Slc13a2, Igf2r, Ppip5k2, Col18a1, Maf, Mptx2, Flna, Atp8b1, Clec2h, Gvin-ps5, Igfbp7, Serinc3, Cyp2b10, Bst1, Trf, Far2, Slc25a37, Ncor1, Gvin5, Hsd17b11, Tgm2,
Sptbn1, mt-Nd4l, Cep350, Slc3a1, Ptbp3, Cyp2c29, Ces2a, Defa3, Dst, Ugt2b35, Ighv1-82, Ms4a10, Aqp1, Enpp7, Col3a1, Mgat3, Myo1d, Defa37, Mpeg1, Gls, Acaa1a, Myo5b, Defa35, Cdhr5, Dglucy,
Cd36, Ces2e, Nr3c1, Slc3a2, Scp2, Atp13a3, Cyp3a25, Cd81, Ptma, Clca3b, Slc38a6, Cgref1, Rps7-ps3, Pnp, Ltbp4, Trim2, Lrrc8b, Igkv8-27, mt-Nd4, Cat, Defa23, Erbin, Apol7c, Ano6, Hnf4g,
Srrm2, Defa29, Anxa13, Fam234b, Cyp2c68, Slc44a1, Scin, Slc5a4b, Ca3, Tmem176b, Vmp1, Defa43, Ighv1-39, Fbxo25, Pigr, Cfd, Ugt1a1, Col6a2, Sult1b1, Gm21092, Malrd1, Abcb1a, Tm9sf3, Bgn, Aldh9a1,
Enpep, Pdzk1, Plvap, Acsl5, Nr1d1, Son, Nomo1, Igsf23, Ipmk, Dcaf11, mt-Co1, Prkar2a, Slc12a2, Ahnak, Pde5a, Myh11, Oat, Sis, Nedd4, Gm28661, Rbp2, Tns1, Sec14l2, Mkrn1

Gene set: CFTR Duodenum Knockout GSE76095
Study: GSE76095
